Experiment: E2F1 MUT MOUSE GSE24594 CREEDSID GENE 1245 UP
Species: Mus musculus (genes given as human orthologs)
Database: ChEA3 benchmark signatures
Content: genes that go up after a single transcription factor is knocked out, knocked down or overexpressed (GEO study)

Genes (322):
ABCG2, ABHD5, ACADM, ACLY, ACO2, ACP5, ACSL1, ACTR2, ADAM9, AGRN, AKT1, ALDOA, ANXA2, ANXA4, ARL5A, ARL6IP5, ARPC2, ASNS, ASS1, ATP11A, ATP1B3, ATP5F1A, ATP5F1C, ATP6AP2, ATP6V1A,
ATP6V1C2, ATP6V1F, ATP6V1G1, AUP1, BAG1, BASP1, BHLHE40, BID, BNIP3, BSG, BTG1, C12orf57, C3, C4B, CAPG, CAPZA1, CAV1, CAV2, CD14, CD24, CD36, CD68, CD81, CD9, CDC123,
CEACAM1, CEBPB, CFD, CLCA2, CLDN7, CLINT1, CLPTM1L, CLU, COL18A1, COX7A2, COX7A2L, COXFA4, CP, CPE, CREG1, CRIP1, CSDE1, CSN1S2BP, CSN3, CST3, CST6, CSTB, CTNNB1, CTPS1, CTSA,
CTSB, CTSC, CTSD, CTSL, CTSS, CTSZ, CUL1, CYBA, CYC1, CYCS, CYTIP, DAP, DAZAP2, DBI, DCXR, DDX17, DHX15, DSTN, DUSP6, DYNLL1, EBP, ECM1, EEF1E1, EEF1G, EGR1,
EIF3K, EIF4B, ELF5, EMC3, EMG1, EMP1, ENO1, EPCAM, ERAS, ERH, ETFRF1, FABP3, FAM162A, FAM3C, FASN, FKBP1A, FTH1, G0S2, GAPDH, GGT1, GLDC, GLUL, GLYCAM1, GPHRB, GPNMB,
GPS1, GPX1, GPX4, GSTA4, GSTP1, GTF3A, H2AX, H3-3A, H3-3B, HACD3, HEBP1, HEXB, HIBADH, HK2, HNRNPF, HNRNPL, HNRNPU, HP, HSD17B12, HSP90B1, HSPA1B, HSPA5, IDH3B, IFITM3, IGFBP4,
IL36G, IRX3, ISG20, JAGN1, JUND, KCTD12, KDM3A, KLK1, KLK6, KLK7, KPNA2, KRAS, KRT19, KRT6A, KRT6B, KRT7, KRT8, LALBA, LCN2, LDHA, LDHB, LGALS3, LILRB4, LPL, LRG1,
LTF, M6PR, MAD2L1, MAPRE1, MBNL1, MCTS1, MDH1, MFGE8, MGST1, MIF, MKI67, MMP12, MMP13, MPC1, MRPL12, MTAP, MTM1, MTPN, MUC15, MUCL1, MYC, NACA, NDUFA2, NDUFA5, NDUFA6,
NDUFA8, NDUFA9, NDUFS2, NEAT1, NFE2L2, NFS1, NHSL1, NOP10, NOP56, NUPR1, OPRPN, ORM1, OXCT1, PBK, PCBP1, PDIA3, PERP, PFDN2, PFKL, PGAM1, PGD, PGK1, PIGQ, PIGR, PIP,
PKM, PLA2G7, PLEKHB1, PMEPA1, POLR2K, PPP4R2, PSAT1, PSMA2, PSMB7, PSME2, PTCD3, PYGB, PYGL, RAB18, RAB1A, RAB7A, RACK1, RBCK1, RBM3, RBM39, RBP1, RNF145, RNF149, RPA3, RPL31,
RPN1, RPS15, RPS15A, RPS3, RPS5, S100A10, S100A11, S100A6, S100A8, S100A9, SDC1, SDCBP, SERBP1, SERINC3, SERPING1, SET, SFRP2, SFTPD, SHISA5, SIVA1, SKAP2, SLC28A3, SLC50A1, SMC2, SNORD47,
SNRNP27, SNRPB, SNRPD2, SNRPG, SNU13, SNX5, SOD2, SPARCL1, SPP1, SRGN, SRP14, SUCLG2, SULF2, SUMO2, TALDO1, TANK, TCF19, TCP1, TFRC, TGM2, TIMCC, TKT, TMEM165, TMEM176A, TMEM176B,
TMSB10, TPI1, TRIB3, TSPO, TTPA, U2AF1, UBE2E1, UBE2F, UBXN2A, UQCRFS1, UQCRH, VAMP8, VDAC2, VIM, VPS4B, WFDC12, XDH, XIST, XPOT, YBX3, ZC3H15, ZRANB2
